Organism: Homo sapiens
Source: Harmonizome dataset CMAP Signatures of Differentially Expressed Genes for Small Molecules
Set type: small molecule perturbation
Association: gene-small molecule associations by differential expression of gene following small molecule perturbation
Measurement: gene expression by microarray

Increased expression (100):
- ADCY9 (adenylate cyclase 9)
- ADTRP (androgen dependent TFPI regulating protein)
- AFG2B (AAA ATPase AFG2B)
- AMPD1 (adenosine monophosphate deaminase 1)
- ANXA2P3 (annexin A2 pseudogene 3)
- APOM (apolipoprotein M)
- ARHGEF1 (Rho guanine nucleotide exchange factor 1)
- ARIH2 (ariadne RBR E3 ubiquitin protein ligase 2)
- ASTN2 (astrotactin 2)
- BMP2K (BMP2 inducible kinase)
- BRF1 (BRF1 general transcription factor IIIB subunit)
- BST2 (bone marrow stromal cell antigen 2)
- C5AR2 (complement C5a receptor 2)
- CASP8 (caspase 8)
- CCL21 (C-C motif chemokine ligand 21)
- CD44 (CD44 molecule (IN blood group))
- CD58 (CD58 molecule)
- CDKN1C (cyclin dependent kinase inhibitor 1C)
- CDS1 (CDP-diacylglycerol synthase 1)
- CEP164 (centrosomal protein 164)
- CHRM3 (cholinergic receptor muscarinic 3)
- COQ7 (coenzyme Q7, hydroxylase)
- DDR1-DT (DDR1 divergent transcript)
- DHODH (dihydroorotate dehydrogenase (quinone))
- DRICH1 (aspartate rich 1)
- EFNA3 (ephrin A3)
- ELAVL3 (ELAV like RNA binding protein 3)
- EPM2A (EPM2A glucan phosphatase, laforin)
- ESR1 (estrogen receptor 1)
- FER (FER tyrosine kinase)
- FGL1 (fibrinogen like 1)
- FLOT1 (flotillin 1)
- GABRA2 (gamma-aminobutyric acid type A receptor subunit alpha2)
- GK (glycerol kinase)
- GM2A (ganglioside GM2 activator)
- GNG7 (G protein subunit gamma 7)
- GPC1 (glypican 1)
- GPR37 (G protein-coupled receptor 37)
- GUCY1B2 (guanylate cyclase 1 soluble subunit beta 2 (pseudogene))
- INPP5B (inositol polyphosphate-5-phosphatase B)
- ISG20 (interferon stimulated exonuclease gene 20)
- ITM2C (integral membrane protein 2C)
- ITPKB (inositol-trisphosphate 3-kinase B)
- KCNJ15 (potassium inwardly rectifying channel subfamily J member 15)
- LONP2 (lon peptidase 2, peroxisomal)
- MAB21L4 (mab-21 like 4)
- MAPK14 (mitogen-activated protein kinase 14)
- MAST4 (microtubule associated serine/threonine kinase family member 4)
- MMP19 (matrix metallopeptidase 19)
- MRTFA (myocardin related transcription factor A)
- MSI1 (musashi RNA binding protein 1)
- MSMB (microseminoprotein beta)
- NCAPH2 (non-SMC condensin II complex subunit H2)
- NEBL (nebulette)
- NFIB (nuclear factor I B)
- NKX3-2 (NK3 homeobox 2)
- ONECUT2 (one cut homeobox 2)
- PAFAH2 (platelet activating factor acetylhydrolase 2)
- PAQR6 (progestin and adipoQ receptor family member 6)
- PDCD4 (programmed cell death 4)
- PHF14 (PHD finger protein 14)
- PIDD1 (p53-induced death domain protein 1)
- PIK3R3 (phosphoinositide-3-kinase regulatory subunit 3)
- PIP4K2B (phosphatidylinositol-5-phosphate 4-kinase type 2 beta)
- PIP5K1A (phosphatidylinositol-4-phosphate 5-kinase type 1 alpha)
- PIP5K1C (phosphatidylinositol-4-phosphate 5-kinase type 1 gamma)
- PLCB3 (phospholipase C beta 3)
- PLPP3 (phospholipid phosphatase 3)
- PMFBP1 (polyamine modulated factor 1 binding protein 1)
- POPDC3 (popeye domain cAMP effector 3)
- PPM1F (protein phosphatase, Mg2+/Mn2+ dependent 1F)
- PTPN21 (protein tyrosine phosphatase non-receptor type 21)
- PTPRE (protein tyrosine phosphatase receptor type E)
- QKI (QKI, KH domain containing RNA binding)
- RAB3B (RAB3B, member RAS oncogene family)
- RBM34 (RNA binding motif protein 34)
- RRP12 (ribosomal RNA processing 12 homolog)
- S100A8 (S100 calcium binding protein A8)
- S100A9 (S100 calcium binding protein A9)
- SCG2 (secretogranin II)
- SLC23A2 (solute carrier family 23 member 2)
- SNX13 (sorting nexin 13)
- SRC (SRC proto-oncogene, non-receptor tyrosine kinase)
- STX1A (syntaxin 1A)
- TAF1 (TATA-box binding protein associated factor 1)
- TMEM53 (transmembrane protein 53)
- TMOD1 (tropomodulin 1)
- TNFAIP8 (TNF alpha induced protein 8)
- TNFRSF11A (TNF receptor superfamily member 11a)
- TTC33 (tetratricopeptide repeat domain 33)
- TTLL3 (tubulin tyrosine ligase like 3)
- TUBA3C (tubulin alpha 3c)
- UNC5B (unc-5 netrin receptor B)
- VAX2 (ventral anterior homeobox 2)
- VEGFB (vascular endothelial growth factor B)
- WNT16 (Wnt family member 16)
- ZC3H7B (zinc finger CCCH-type containing 7B)
- ZKSCAN3 (zinc finger with KRAB and SCAN domains 3)
- ZNF37BP (zinc finger protein 37B, pseudogene)
- ZNF589 (zinc finger protein 589)

Decreased expression (99):
- ACADSB (acyl-CoA dehydrogenase short/branched chain)
- ACTR3B (actin related protein 3B)
- ALOX12P2 (arachidonate 12-lipoxygenase pseudogene 2)
- AP1G2 (adaptor related protein complex 1 subunit gamma 2)
- ARFGAP1 (ARF GTPase activating protein 1)
- ARHGAP45 (Rho GTPase activating protein 45)
- ASPSCR1 (ASPSCR1 tether for SLC2A4, UBX domain containing)
- ATF3 (activating transcription factor 3)
- ATF7IP2 (activating transcription factor 7 interacting protein 2)
- B4GALT2 (beta-1,4-galactosyltransferase 2)
- BCOR (BCL6 corepressor)
- BTF3P12 (basic transcription factor 3 pseudogene 12)
- C10orf88 (chromosome 10 open reading frame 88)
- C5 (complement C5)
- CCDC85C (coiled-coil domain containing 85C)
- CEP97 (centrosomal protein 97)
- CISH (cytokine inducible SH2 containing protein)
- CLASRP (CLK4 associating serine/arginine rich protein)
- CLEC16A (C-type lectin domain containing 16A)
- CRISPLD2 (cysteine rich secretory protein LCCL domain containing 2)
- CRYL1 (crystallin lambda 1)
- DEAF1 (DEAF1 transcription factor)
- DENND4C (DENN domain containing 4C)
- DSCAM (DS cell adhesion molecule)
- DVL1 (dishevelled segment polarity protein 1)
- ELMO3 (engulfment and cell motility 3)
- ENTPD5 (ectonucleoside triphosphate diphosphohydrolase 5)
- EPB41L5 (erythrocyte membrane protein band 4.1 like 5)
- EPN3 (epsin 3)
- ERCC5 (ERCC excision repair 5, endonuclease)
- FDXR (ferredoxin reductase)
- FKBP10 (FKBP prolyl isomerase 10)
- FOSL1 (FOS like 1, AP-1 transcription factor subunit)
- FRAT1 (FRAT regulator of Wnt signaling pathway 1)
- GATA6 (GATA binding protein 6)
- GHR (growth hormone receptor)
- GLB1L2 (galactosidase beta 1 like 2)
- GTF2A1 (general transcription factor IIA subunit 1)
- H1-3 (H1.3 linker histone, cluster member)
- H4C11 (H4 clustered histone 11)
- HCFC2 (host cell factor C2)
- IGF2BP2 (insulin like growth factor 2 mRNA binding protein 2)
- IP6K1 (inositol hexakisphosphate kinase 1)
- ITGA5 (integrin subunit alpha 5)
- JMJD4 (jumonji domain containing 4)
- KAT2A (lysine acetyltransferase 2A)
- KIF18A (kinesin family member 18A)
- KIZ (kizuna centrosomal protein)
- LDAF1 (lipid droplet assembly factor 1)
- LIN7A (lin-7 cell polarity scaffold A)
- MAP3K14 (mitogen-activated protein kinase kinase kinase 14)
- MAP3K3 (mitogen-activated protein kinase kinase kinase 3)
- MAPK12 (mitogen-activated protein kinase 12)
- METTL16 (methyltransferase 16, RNA N6-adenosine)
- MFSD11 (major facilitator superfamily domain containing 11)
- MINDY1 (MINDY lysine 48 deubiquitinase 1)
- MYO1E (myosin IE)
- NDRG1 (N-myc downstream regulated 1)
- NELFE (negative elongation factor complex member E)
- NES (nestin)
- NOCT (nocturnin)
- PCYT2 (phosphate cytidylyltransferase 2, ethanolamine)
- PDLIM2 (PDZ and LIM domain 2)
- PIGH (phosphatidylinositol glycan anchor biosynthesis class H)
- PTK6 (protein tyrosine kinase 6)
- PTPN9 (protein tyrosine phosphatase non-receptor type 9)
- PTTG3P (pituitary tumor-transforming 3, pseudogene)
- RAD9A (RAD9 checkpoint clamp component A)
- RBM23 (RNA binding motif protein 23)
- RHBDF2 (rhomboid 5 homolog 2)
- RIPK4 (receptor interacting serine/threonine kinase 4)
- RNF123 (ring finger protein 123)
- RNF126P1 (ring finger protein 126 pseudogene 1)
- RNF19A (ring finger protein 19A, RBR E3 ubiquitin protein ligase)
- SCAMP4 (secretory carrier membrane protein 4)
- SIRAL2 (SIR2 antiphage like 2)
- SMG9 (SMG9 nonsense mediated mRNA decay factor)
- SP1 (Sp1 transcription factor)
- STAG3 (STAG3 cohesin complex component)
- STEEP1 (STING1 ER exit protein 1)
- TAF15 (TATA-box binding protein associated factor 15)
- TCTN2 (tectonic family member 2)
- TMEM268 (transmembrane protein 268)
- TRAF2 (TNF receptor associated factor 2)
- TRAF6 (TNF receptor associated factor 6)
- TRIM25 (tripartite motif containing 25)
- URM1 (ubiquitin related modifier 1)
- USP5 (ubiquitin specific peptidase 5)
- VPS54 (VPS54 subunit of GARP complex)
- WDR62 (WD repeat domain 62)
- WDR91 (WD repeat domain 91)
- ZBTB38 (zinc finger and BTB domain containing 38)
- ZNF211 (zinc finger protein 211)
- ZNF23 (zinc finger protein 23)
- ZNF350 (zinc finger protein 350)
- ZNF468 (zinc finger protein 468)
- ZNF552 (zinc finger protein 552)
- ZNF668 (zinc finger protein 668)
- ZNHIT2 (zinc finger HIT-type containing 2)

Gene set: chlorpromazine-6977
